PRKD2
Homo sapiens, Harmonizome dataset LINCS L1000 CMAP CRISPR Knockout Consensus Signatures

protein kinase D2. The protein encoded by this gene belongs to the protein kinase D (PKD) family of serine/threonine protein kinases. This kinase can be activated by phorbol esters as well as by gastrin via the cholecystokinin B receptor (CCKBR) in gastric cancer cells. It can bind to diacylglycerol (DAG) in the trans-Golgi network (TGN) and may regulate basolateral membrane protein exit from TGN. Alternative splicing results in multiple transcript variants encoding different isoforms. [provided by RefSeq, Jul 2008] (NCBI Entrez Gene Database, 25865)

Link: https://ncbi.nlm.nih.gov/gene/25865
Set type: gene perturbation
Association: gene-gene associations by differential expression of gene A following perturbation of gene B
Measurement: gene expression by L1000 assay

Increased expression (250):
PAPSS2, C7, LCP1, FABP4, SORL1, ABLIM1, LGALS13, BST2, ARID4A, NR2F2, TFPI, STK10, FZD6, PDZD2, USP6NL, NOTCH2, DNAJA3, PALMD, RPS6KA2, TSPYL5, TMT1A, DLK1, TRIM14, NFIB, RNPS1,
TM4SF1, ARHGAP29, SCD, PEG10, NR2F1, TGM2, VWF, IGF2BP3, SHCBP1, LPCAT1, PRKCA, ANP32A, MAOB, AHNAK, KCTD12, RAPGEF5, XPO7, NBPF10, APLP2, CRABP2, TRPS1, EIF4G1, PPL, KLHL23, IRAK1,
KCTD3, KPNB1, CDH5, HSPA1A, DPYD, GRAMD1C, DHRS2, LMO2, OSMR, TMED5, FXYD6, PTPRE, CD302, CANX, ZMIZ1, BEX3, S100A10, JRKL, DHCR24, NUCKS1, PROM1, TMEM100, ASCL1, NELL1, MPZL2,
ANKS1A, PXDN, KIF14, EMP2, XIC, HACD3, CLU, WT1, TNS3, ADGRL2, ADH1B, EFEMP1, ADGRF5, LAMP5, RAD23B, SLC35E2B, MECOM, DPYSL3, NOTCH2NLA, ZW10, BCAT1, ATAD2, ABCA3, SEC14L1, ESYT1,
BLTP2, TACSTD2, CDH2, RBMS1, KIF23, PRKAR2B, JADE3, TMEM45A, CPM, MEX3D, CFI, PODXL, WWTR1, PTCH1, MSLN, ASAP1, ARL6IP1, NCAPD3, CARD8, CDV3, TAGLN2, PEG3, SOX11, ATP2A2, ADGRG6,
CHST15, NETO2, CSDE1, SUB1, ALB, TUBGCP3, C4BPA, C1RL, CDC7, CYP2B6, ANOS1, PUS7, UFM1, NAV2, ADCY3, TSPAN13, TBC1D2B, PAFAH1B1, BCHE, VPS28, MGLL, RMND5A, STOM, RAD51AP1, CPB2,
VCL, LAMP2, SUSD4, OBSL1, ELK3, ATXN7L3B, LINC00623, POLE2, ADAR, MBL2, MARCO, FAM120A, MS4A4A, OXTR, CEP15, NPTX2, IL6ST, NLGN4X, CTBP1, RPIA, CD163, SPARCL1, TPD52, PURA, PPARG,
FTO, TSFM, ST6GAL1, RFC5, WASHC4, SLF2, CDC42, SRM, TARP, PBX1, GATM, GREB1, TMBIM6, USP13, SMS, CD93, LIMCH1, HSD11B1, LAMA3, MACF1, ZNF512B, HADHA, SARAF, EML4, ANXA3,
TBC1D9, PBK, TMED2, NSD2, NDFIP1, GLYR1, SPRY1, TCF21, SLC25A15, TARBP1, IFI27, SERPINB4, SRRM1, ADCY7, HSD17B6, RTF1, RAD54B, SRSF1, SFRP1, TRIB2, ICMT, FIRRM, CCNA2, CCT5, HYAL1,
TBC1D8, RFC3, KIF20A, ALDH1A3, CNN3, SPDL1, HOPX, MAP3K5, OIP5, SFTPD, MT1M, ALDH9A1, HOXA5, SPAG16, GNB1, PANK3, FBP1, SPOCK2, CHEK1, GABRP, TRIO, MEIS2, ID1, SLC25A32, CHRDL1

Decreased expression (249):
PCNA, RPS4Y1, GJA1, LTF, POSTN, CHAC1, H1-2, CA12, H2AC6, TFF1, TFPI2, INHBA, AKR1C3, EIF1AY, CXCL3, ASS1, ADM, MUC5B, THBS2, SNAP25, CRYAB, BTG3, REG1A, ST18, CRIP1,
KDM5D, COL11A1, VEGFA, CA2, GPNMB, S100P, TNFAIP6, BAMBI, MFAP5, DSTN, SPOCK1, ENPP2, TRIB3, SAMSN1, CDH17, SNRPB, MGAM, ATF3, H2BC5, NR4A3, TYMS, ADCY1, UFD1, IDH3B, TUBB2A,
AOC1, C21orf91, GRIA2, CKS2, MMP9, NQO1, TGFBI, DCT, JCHAIN, GADD45A, ASNS, TCN1, CEMIP, CHGB, RCBTB2, LGALS4, SAT1, TPD52L1, SERPINB2, CHST2, SELENBP1, WNT5B, EVI2A, NR4A2, DUSP2,
NSFL1C, PFDN4, SERPINI1, MZB1, LARP6, NDUFA6, DDX3Y, EGR1, C1GALT1, CXADR, GLRX, OLFM4, S100A13, DPEP1, CHN2, PPP1R15A, POLR1D, PANK2, CEL, GSTO1, MMP1, CREB3L1, MUC2, VPS16, H2BC12,
NOP56, CAPN3, ATP5PF, CYP26B1, MAL, NDUFB2, SCGB1D2, AREG, KCNJ16, CEBPG, IGFBP5, CST1, LYRM4, CDKN1A, VAMP1, KCNJ15, RGS1, RANBP1, TECR, ADAMTS5, COL6A3, MAGEA3, SLC4A4, KRT20, ATF4,
RRBP1, IER5, COMP, DSP, IVNS1ABP, GALC, BUD31, FEZ1, INAVA, DUSP14, S100A12, LPAR6, CCNB1IP1, CYBRD1, HDDC2, PYCARD, MCUR1, NID2, COXFA4, CHKB, IFRD1, GPR137B, CYTIP, SNAI2, FCGBP,
RPS27L, H2BC21, BTG1, SNRPB2, IFT20, HBD, TPST2, SALL1, CDS2, PRUNE2, COX7A2, DNAJC15, ZNF91, COL1A2, VSNL1, PIGR, QPCT, GSTT1, ASPA, ELF3, LSM1, OLFML3, ACO2, TPSAB1, ZNF331,
HSPA6, NXT1, VEGFC, CREM, ITPA, FXYD2, JAG1, DUOX2, MAP1A, SATB2, UPP1, COX7A1, PMM1, IL6, ADAMTS1, CTSK, TMEM230, BPI, FXR1, AKR1B10, USH1C, HSD11B2, NTS, CSNK2A1, NQO2,
LGALS3, DDRGK1, COL5A2, FTH1, DEPTOR, ETFB, PAK1, SLC17A3, SLC2A3, NOP53, MSMB, COL9A2, STX8, ZC3H12A, CST7, CGGBP1, ATP6V1D, DPM3, DIPK1A, TG, MYRF, MMP8, SLC25A46, CLC, VCAM1,
PLPP3, PPP2R5E, ACKR3, COPZ2, VIL1, DUSP5, MRPL40, STAT4, IGFBP6, SULT1C2, SSX1, CCND2, NKX3-1, LRRC15, KLF4, CEACAM8, NDUFB1, H2AX, BMP2, ISYNA1, CYFIP2, RABAC1, SLC17A7, SLC25A6
